gata3 21892208 mda mb 231 gof human gpl570 gds4080 (part 1 of 2)
Homo sapiens, Enrichr library TF-LOF Expression from GEO

Study: GDS4080
Set type: genes differentially expressed after knockdown, knockout, mutation or overexpression of the named gene
Resource: http://www.ncbi.nlm.nih.gov/geo/

Up-regulated or higher (4459):
GAR1, ELL2, QPCT, AI141861, FGFR1OP2, BBOF1, LRRC75A, ATP5MC3, AARS1, OLFML2A, EVI2A, AU145679, FBXO6, PCF11, CUL4A, DEF6, CSGALNACT1, BF514072, ZMAT3, DDX6, 242423_X_AT, ARL6IP5, MRPS23, MED15, COMTD1,
RBM24, CST2, ADORA1, KRT19, S100A2, MRPL48, SKA3, KDM3A, HIP1, CHMP1B, P2RY2, RASSF2, NGRN, DIABLO, SOCS3, AA748423, ARHGEF5, AKAP9, RBM26-AS1, AW779917, ZNF266, BIK, HTRA1, GATA2, CD2BP2,
C12orf75, MTMR2, ZNF783, ADNP, CPNE8, GALNT10, CMIP, BE464643, ABHD12, AW293517, TIPIN, BOD1L1, CFAP95, BE388027, PDE7B, MAGED1, MACROD1, 243305_AT, ZNF106, LOC338620, TNFRSF19, ZNF621, H49911, GSTA4, ZNF204P,
TACSTD2, ARHGEF28, VPS37A, CD99P1, ICAM2, KRAS, ATP11B, CEP85L, BACE1, RCSD1, SRPRB, KIZ, TRIB2, FAT4, PDE4D, SUGP2, MBD1, WIPF2, ATP5MG, DDX11, GOLM2, HASPIN, DLEU2, 239231_AT, FZD5,
DUXAP10, AK027107, CENPBD1P, MTDH, CBX2, UBA6, BF508839, TMED5, AA825563, PSMA6, TMEM38A, EID2, ZBED10P, SPMIP8, KIAA0513, GDPD5, INF2, TAF4B, KIFC2, AA632758, MET, EPM2AIP1, TGFA, SDCCAG8, AI494291,
MARK3, PRDM11, CEP83, APCDD1L, PUS1, NR4A2, EPHA4, 244665_AT, RGPD6, TACC1, SPRED1, AP1S3, SPIRE1, NQO1, AW962413, PIMREG, SYNM, RAB2B, BRI3, PTPRF, DDR1, RPUSD4, EPHX1, TTC32, CHAF1A,
PTER, ZNF618, COXFA4, H4C3, ACSS2, CAMKMT, AW452823, 228539_AT, RAB14, FBXL3, AW292765, AK026905, LGALSL, TBC1D10A, HHIP-AS1, ASAH1, STAG2, FAM3A, LRRC61, RBMS2, BE671727, SNX13, ELOVL7, CXCR4, KMT2C,
KIF2C, MOB3A, TCF12, PTTG1IP, SOX4, CYBRD1, GPX7, GSTM4, AV735587, SYNC, WDR90, CCNK, KSR1, SCAF11, APOOL, SRP14, RNASET2, SCFD1, RNASE4, C10orf88, LRRC8D, ELK4, OGFRL1, ZCCHC7, YDJC,
CELF1, NCOA2, ITGA6, OXTR, LAYN, NXT2, SIK3, ANKH, PTP4A2, MSANTD2, AA322245, LRPPRC, SLC67A2, RPS6KA3, IL10RB, ZSWIM7, BG026159, AQP3, STK17B, TIMMDC1, OSER1, C1orf122, NR3C1, TMEM161A, SLC25A30,
VPS33B, F12, LMAN1, PHACTR2, LAMA5, TMBIM6, PDSS1, ZNF512B, LFNG, 244534_AT, SP110, AV762916, REEP3, CLIC3, H2AZ2, ABLIM3, GABPB2, CASK, AQP11, GMNN, LOC100507773, MPZL1, SNRPF, USP4, BE549909,
RWDD2A, SUSD3, RAB32, RAVER1, INIP, GPC6, FGFR1, KIAA2013, TMEM9, MUC4, LRATD2, ZBED3, MSRB3, RPL23AP82, ZNF165, PML, CHRAC1, CST1, LY6G6C, CYFIP2, TSSC4, NUDT3, PPP1R7, UBALD2, PALS1,
UCA1, PARP2, PRPF4, BBIP1, LAMC2, PRKAA1, PLA2G12A, TMEM164, NAGA, BF677084, ITGA5, PUM2, IAH1, TUBA4A, MARCHF4, PCGF5, FBXO33, HAS2, AK025137, DUS2, AP3D1, UQCRFS1, CIT, RTRAF, SORT1,
NPLOC4, SLC25A23, MMP3, BAZ1A, PSMB5, GALNS, AI018561, PWWP2A, CTBP1, CDKN1B, UBE2Q2, PARP6, MBP, CDKN1C, CEBPD, NSD2, RAB9B, EOLA1, COA1, TSPAN13, BNIP3L, GMPPB, SLC25A14, RNF115, TTC27,
DTL, PDLIM4, SRGAP1, CCDC90B, MRPL35, PTEN, HEATR5A, PTPN22, B3GALNT2, RPL21, RPS21, RBM5, TLN2, DGCR11, IFT43, ARL8A, IL1R2, HS3ST1, GNE, CDCA2, HSPA13, BC017988, DPP7, TMEM131L, KLHL7,
NFRKB, FADS1, WEE1, LDAF1, WDR76, ENDOD1, R99939, RPS27L, MFAP3L, STYK1, EPCAM, MKLN1, SPRR2B, TSR3, TRIM14, ZC3HAV1, MBOAT7, CSNK1E, DIP2A, ARHGAP39, ZFAND2A, KRT15, AU146263, TRIOBP, CD274,
FAF1, FAM241A, GMCL2, TMTC2, CPSF2, SWAP70, NSDHL, DNAJA3, SUPV3L1, EPB41L1, SMARCC1, BNIP2, VGLL3, STARD7, SSR2, RAPGEF2, AI829721, MRPL19, B3GNT1, TMEM201, ZBED11, MRPL11, DLC1, APP, ME3,
METTL23, MUC1, FKBP11, RBL1, TSPAN12, ENSA, CAMK2D, RPRD1A, SLC4A11, PDCD6IP, MTARC2, ZNF83, JKAMP, NUP58, TULP4, TOX, TEX2, S100A11, HMMR, ERMP1, GPC1, BNIP3, TMEM139, SLC39A10, CHEK1,
LOC152225, YBX3, LHFPL6, TRIM21, AGRN, DNAJC21, TMTC3, FLJ23867, RNF24, SLC1A4, OVOL2, RPL17, BF433962, AI761207, NEURL1B, SPATS2L, TENT5C, DIPK1A, MRPS28, PSPC1, CLMP, F8A3, MMGT1, CARMIL1, T97999,
PLXNA1, ENY2, OTUD1, ZNF580, SLC41A2, CRYBG3, 230874_AT, 229011_AT, TSLIG3B, ABCB6, SPATS2, MOSPD1, ARID5B, LOC100509961, CHKB, ZDHHC7, DNMBP, CDC23, UQCC2, DNAJB11, LOC100132999, N4BP1, PRKAG2-AS1, EXPH5, RMI2,
MIB1, EIF2AK3, PKN2, H2AC6, LTBP4, SCOC, SRPX, H1-10, HAGLR, STK39, PRDX6, PHYHD1, TBC1D24, FKBP15, RHOD, ZNF385B, ZNF195, MEPCE, PSMB9, P3H1, SH3RF2, DCTN4, AA927670, MYCBP2, TENT4B,
CDK7, ARMCX2, SSH3, FBXL17, GKAP1, MITF, SH3BGRL3, PXN, SMCHD1, FAM167A, DYNLL2, ESRP2, GATAD2B, PURA, BF115851, AW665278, PPP3CC, TLE5, SECISBP2L, TCFL5, GLB1L2, IFTAP, CSNK2A1, C1orf21, GCH1,
ANP32A, VEGFC, FARP1, CDK4, PACSIN3, LIF, LONRF3, CKLF, COX7C, GTPBP8, GPRC5B, TEX30, AK025759, CFAP36, SEC11C, RPS23, NPC2, RDH10, SPATA20, CGGBP1, ZNF608, LOC100859930, NFKB1, CTPS1, MND1,
UQCC1, AA020752, SMTN, WNK1, AI521765, LOXL1, SYNJ1, MAPK13, IFIT2, MT1HL1, MGA, ZXDB, PRRG1, RARRES2, STAC, BE348318, GORAB, OTUD4, CWC27, LRRC37B, NEU1, OASL, DECR1, HMGCR, FAM43A,
AL559202, BCORL1, AL832835, MYO9A, IL1A, NASP, UQCR11, DAW1, GYG2, BE843544, TGFBI, TCEAL8, ERI3, AI806927, AW275049, CAB39L, LOC100507248, 240121_X_AT, PSMB6, ATMIN, MMP14, RNF113A, SDC2, MATCAP2, BTN3A2,
EXOSC6, ARPC5, RNF32, MDM4, ABCG2, SNHG7, AMMECR1, TRIM2, S100A4, ATP13A2, ST7, PTCH1, IRS2, DHX36, RASSF5, GRK3, LUC7L3, W86659, TUSC1, SNHG4, ATAD2, ADIRF, CENPU, ME1, LUM,
GLO1, TGM2, GFUS, BAZ1B, ZC3H13, AKT3, PDCD4, BF108778, MCM5, CXCL16, PTPMT1, PGBD1, UBE2K, LOC654342, GNL3L, LYPD6, MRM2, ZFP36L2, DDX10, OFD1, NDUFB4, AP2S1, ITGB8, ZNF585A, GPBP1,
PGM3, RBFOX2, TLCD4, ETV5, AW242820, RILPL2, ARL5A, AI672356, PDLIM3, USP6NL, SLC7A5, PDE4B, GMEB1, ADORA2B, GNA13, TMEM245, TMEM219, FOXC1, LRRFIP2, AW296081, CIAO2B, SNHG10, MOSPD2, SART3, MARVELD2,
PRKCI, PIP4K2C, DOK1, FUCA1, GPR176, HDGFL3, SLC25A12, TIMP2, KIF4A, HGH1, SLC25A29, JMY, HADH, CNDP2, MLPH, SHROOM2, TERF2IP, TFPI2, MAD2L1BP, JCAD, SLC17A5, LOC100288911, SFPQ, ATG3, MAT2A,
SAP130, TMEM51, CEP170, LOC100507410, FAM199X, METRNL, CBY1, PRKY, CAVIN2, FYRD1, LZTFL1, BMP1, PAXIP1, 217329_X_AT, AI436217, AP5M1, BE466173, HTRA2, BTF3, PDIA6, F2R, LRPAP1, CRB3, BAX, ZNF420,
KRTAP2-3, SLC17A9, EXOSC3, HM13, MXI1, W68845, 241897_AT, SERTAD4, RNF135, HSPA8, WDR62, RING1, ATP6V1B2, BF970431, AV702197, UQCC6, SLC8B1, COL13A1, AF143866, SLAMF7, NIPA1, PTGS1, TSLIG3A, MED31, SSBP3,
AFDN, NPC1, CAB39, RBM7, CPTP, HNRNPUL2, PRSS3, CEP104, BORA, GALNT18, BF511636, ARHGAP27, JUP, LRRC8E, SERINC2, GFM2, RAB6B, DHX32, SLC40A1, AA678124, ANKRD27, PSMB1, RAB31, VSIR, TANC1,
LOC154761, TM2D2, RAB18, RMND5A, LCORL, ANKRD39, ELP2, STAT6, YTHDF1, PDXDC1, AK025143, ACBD5, BF207870, NAB1, AGPS, CSNK1G3, CHIC1, GSE1, C5orf22, 217499_X_AT, PPL, TMEM41A, EHD2, SLC60A2, RPS8,
MAK16, CYB5A, NDUFB2, AK021983, BF245243, GAS2L3, RBPMS2, LOC100129361, BE552208, CYP1A1, CSTF3, ABI2, CYB561, LIFR, CDH4, APTX, TBPL1, GULP1, RBM17, DCTN3, AI800998, TMEM39B, SEC23B, CCT5, ESD,
RRP36, RPS19BP1, GLRX, NCK2, KLHL36, PLLP, CDK5RAP2, ISYNA1, STUB1, NABP2, ICMT, CLIC6, SH3RF3, IL15RA, SKIC2, RTTN, AI093492, EVL, TPCN2, BPNT2, PELO, NMT2, N26620, TM7SF2, AW002073,
ZSWIM6, SUV39H1, TUB, EGLN2, SMDT1, TNIK, SINHCAF, RNF10, MCTP1, ACP2, APOC1, PPP1R14B, ZFC3H1, SNTA1, ME2, PBK, UGT8, POLR3GL, THAP1, LRCH1, AW960100, SLC22A5, PIGK, IGFBP7, BRI3BP,
CAV2, MFSD6, PRPS1, ID2, ANKRD13A, FNIP1, HIP1R, CDIP1, UGT1A3, GBP4, TRMT5, LRP11, PYGL, TBC1D25, HIBADH, QRSL1, TMEM120A, AMOTL1, NRBP1, NUP54, PABPC4L, TPRG1L, PFDN5, UQCR10, UCK1,
RPE, MT1H, LSM6, EPAS1, NIBAN2, IGDCC4, SH2B3, AGPAT1, LOC100510525, RAPGEF6, PDHB, ALKBH8, NHERF2, HSD17B8, MX1, CCDC69, SCNN1A, MSTO1, TNIP2, MED21, DUSP10, BLM, TRAPPC1, CRABP2, SLC38A4,
MRPS2, KLF13, STAG1, WDR82, SMYD3, KIAA1549, SIX4, HEATR6, BRD8, PPP1R26, CDH1, S100A5, GLIPR2, N20927, SPANXC, SEPHS1, HCFC1R1, AW450991, MTFR1, CCDC18, LOC400684, TSN, NDUFAF1, UBL4A, AI740629,
C14898, YIF1B, AW972824, MOV10, CHRDL1, NUP107, PLCG1, CHMP4C, AW960454, SMARCB1, GATC, FMN1, POLE3, AA167270, QTGAL, VGLL4, CLIC5, EPC2, AKAP8L, MCAM, CCDC80, PDZD11, POLDIP2, CALHM2, S100A3,
ATL1, AA702930, OAT, SSRP1, PROSER3, NEK3, VPS54, PECR, MRPS18A, NUDT14, PTPN3, TP53INP2, THEM4, PLAAT1, LRCH3, SMCO4, STEAP3, ATG12, GNB5, AK2, ATG5, COL8A1, RSU1, SLC35H1, ALPK2,
IFIT1, UBE2J1, LPCAT4, LACC1, SPINT2, PTS, FAM222B, SLC38A2, TYSND1, NLRP2, MAN1A1, MTMR1, CCDC9B, ADISSP, AV705803, DTWD1, EHF, TLR4, TRIM4, AVEN, AAMDC, PRSS23, FJX1, SMIM13, CPOX,
SATB2, TBC1D22B, ZFP91, USP28, IFT52, PRDX5, HMGA2, MEX3D, ZNF462, AA766897, LOC100134445, RNF220, PSG1, ELMO2, BF433103, HEG1, BAIAP2L1, DET1, CNST, MED10, RANBP9, RABL6, TMEM127, ALKBH2, KRT34,
MAF1, UHRF2, ACER3, NT5C3A, ANKRD6, IVNS1ABP, CEP97, ARPC2, IDE, GSTK1, PJA1, CLINT1, VLDLR, AA766886, GRAMD2B, DHFR, SRXN1, CPSF4, ARHGAP18, C6orf136, CCDC59, ARNT2, MACF1, IGFBPL1, DMAC2L,
FAM89A, ADAMTS9, TMEM168, MZT2A, SRSF11, RNF103, GCN1, ANGPT1, LY6E, CHST7, C18orf32, ZFP37, INO80E, GAPDH, TBX1, FBXW4, MCM7, ZNF281, GTPBP2, ACSL5, MELTF, SFSWAP, ATOSA, AU144916, SPON2,
CENATAC, RAB8B, IKZF5, BAIAP2-DT, LOC100505971, MEAK7, DBN1, ADRB2, LACTB, NGDN, AW444619, MAP3K2, A1CF, EIF5A2, HECTD1, MAP3K6, ELK3, STARD10, CTSV, DNAH2, GAS2, CEMIP, SHISA2, RPL30, SORBS2,
NUDCD3, BG403162, C10orf67, JHY, AW628059, AI129941, TMEM154, LRR1, 239393_AT, FCHSD2, BAP1, NPTXR, PNRC2, PVR, ABCD3, SCG5, CDCA7L, PIERCE1, ZNF775, ITPR3, NFIX, ABCB7, TMEM62, TBCK, LONRF2,
CBLL1, NGEF, CYTH3, VEZF1, TMEM14A, RAPGEF1, BTN2A2, MAP2K3, PARD6A, SEC23A, DUSP22, NMRAL1, HSD17B10, DCAF1, SORCS2, RUNX1, CTNNAL1, FERMT2, PBX1, SGMS2, SLC12A7, GNPAT, ATXN10, EFEMP1, 230655_AT,
FAH, FECH, CTSD, RNF121, NANOS1, RCN1, BLTP2, CSNK1G2, TP53RK, ANKRD29, BE880892, SLC43A1, AA861608, UBE2F, CTDSPL, PRAF2, RHBDD2, 238933_AT, BQ024490, DOCK5, COMMD9, C5orf24, ECSIT, ETNK1, CXXC5,
UGT1A1, ANKRD13D, SLAIN1, AW195928, EVC, IER3IP1, SRP54, SLC45A3, SHKBP1, ORC4, GRTP1, SLC2A1, TMEM106B, MCU, ARAP1, SMU1, AFAP1-AS1, AW969803, PSTPIP2, GPX8, FAM107B, DYNC1H1, DPY19L1, MED30, 241824_AT,
FBXO5, SNX25, RAB17, TTL, GREB1L, UTP11, AW007014, LOC286052, ATP6AP1, OAF, CEBPG, BF724303, NREP, CRADD, IFIH1, PAK1, LOC374443, DANCR, PCDHB10, PDE8B, SUPT5H, SNX9, SESTD1, INHBA, KLHL42,
MARCKS, AGAP3, MXRA8, POFUT4, TFG, AL080215, APOO, MYLK, TRIM27, PIBF1, TXNDC11, MTLN, BBX, TUBB2A, CSF1, SLC31A2, SFN, NANS, CABLES2, RGS10, AU145618, PRNP, RPH3AL, DCLK1, SACK1H,
NFYA, PDE4DIP, THAP10, HTT, ISCA2, HMGA1, CASKIN2, AU146685, PIGC, LRRC58, DYNLT1, PBDC1, TBC1D7, NTHL1, ARHGEF34P, TUBB2B, OR7E35P, MPDU1, TOR3A, EEF1A1, FAM225B, ETS1, PDCD2, TMEM70, TTI1,
SLC46A1, SMARCA1, SLC37A4, APBA2, RFFL, AZI2, AK021556, AKR1C2, NAT10, DTD1, MCOLN3, NCAPG, TXNRD3, ZIC2, SYT15, ABHD10, AW771908, ADGRE5, ARL8B, HSF1, LOC100507246, SMIM14, GPSM3, VAT1, MZT1,
ANKRD20A11P, KPNA1, ADAMTSL1, COPS9, NDUFA6, MISP, ORC5, TMTC4, DSTN, MROH7, PPP1R15A, SEPTIN10, ADK, ANXA2P2, AI091432, KIAA0586, RAE1, RAB30, AGPAT2, MYO5B, PHLPP2, BE856302, SHB, GCLM, CCDC62,
BCAT1, MAP6, BOP1, MYO6, PLPP1, PKM, CHAC2, SLC25A5, PEX39, SPANXB1, TARDBP, LOC100510649, KCNQ5, CCNY, CLDND1, RASAL2, WWC1, MCFD2, FSTL3, MYO1E, CYRIB, AA042983, ZNF830, PHLDA1, AW195351,
DUSP7, ANKRD44, ARHGAP26, SEC61A1, CELSR3, OPTN, AA565051, ZNF438, CCDC85A, ADGRF5, MFSD2A, RNF167, PDPR, MFHAS1, PLPP4, LRBA, STMN3, PDK3, FOSL1, HHEX, CTDSP2, LIPA, CDC42BPB, MRPS10, ABHD4,
DNM2, ISOC2, BARD1, TUSC3, RALBP1, NAT1, VWA8, FGF5, GTF3C2, HRAS, NT5E, MIGA2, MCOLN2, TCERG1, PKP3, FOXP4, PICALM, DNPH1, B9D1, TXNL4A, SOX13, GBP2, POLR3C, CCDC137, CARD8-AS1,
CRACD, 230350_AT, BF674612, CHTOP, RAB38, RAB11FIP5, LOC283070, DNAJB9, TSC1, SELENOT, BF031448, FN1, AV710542, DCPH1, YAP1, OAS2, GRHL2, USP36, SAP30, HDAC8, CCDC124, EVA1A, LOC100510542, HAUS2, AA631103,
TMEM170B, CDK15, XPO6, 230757_AT, RER1, ILK, KLHL24, PTPN4, TIMM10B, KCTD9, TRAK1, MIIP, LARP4, FAM174B, LRIG1, WASH3P, POR, SAP30L, SPRING1, TRIM29, AI335004, VTI1A, AI097560, TALDO1, AIFM1,
SPTLC2, TBC1D13, ATF1, 229351_AT, TMEM41B, AA747287, LOC100505490, PLPP3, POLD2, TMEM182, CMTM4, PLSCR3, EXOSC4, ZFYVE21, AK001007, ABHD14B, PAM, ADAMTS15, RHEB, INAFM1, ATP2C1, HERC4, WDR44, BRIP1, LOC100505875,
SGO1, ETV1, AFF3, TOP2B, MYNN, TAF5, RABGAP1L, TXNDC12, MAN2A2, VWA1, AA502999, AK022181, CLU, AI344332, DNAJC13, AI922972, LAMTOR5, SYCE1L, TSTD1, RNF26, KPNA3, PRR11, IRAK1, ABHD11, METTL9,
GGNBP2, CALD1, WTIP, SPAG9, ADCK5, YTHDF2, CKAP4, TRMT2A, BE207755, DENND10, OSBPL3, ROR1, ATM, CPEB2, 240698_S_AT, SLC35B4, ZNF362, BRCA2, CCDC15, CHPF2, LINC00537, CRNDE, ZFP36L1, OIP5-AS1, VXN,
NAV2, SQSTM1, H3C2, LOC285692, RETREG1, PHLDB1, SLC9A1, PCYT2, AI686664, SLC22A15, HIGD1A, ARHGEF7, CELF2, DGAT2, DPYSL2, 214116_AT, EXOSC9, PTPRG, TAB2, QSOX1, POFUT2, MOK, CCNI, PRKAR2A, CAST,
LAP3, HNRNPLL, CMTM6, SRP72, BF438106, PILRB, ATXN7, CHML, ZBED5-AS1, MAP3K20, COX20, CHRNA5, POLR1A, ZCCHC18, KPNA4, SLC10A7, TSR1, SMN2, CGA, PROS1, ACP6, PSIP1, CPA4, 228639_AT, F11R,
CD164, G6PD, CMTR2, PTX3, MELK, PRRC2C, COL4A5, SETP4, PDCD10, SBF2, REPIN1, DIP2C, TMPO, CHST12, MTHFSD, HEY1, SLK, PPA1, NRGN, LOC100506377, HKDC1, CHST14, SCG2, ANTXR1, LMBRD2,
MRPL4, C18ORF21, COA7, BAG6, TKT, HCP5, ADD1, PMF1, NDUFV2, SKP2, CC2D2A, GTF2H5, C19orf25, MACIR, LPXN, SH3BP5, PRIMPOL, AA001543, CCDC50, GATD1, ADSS1, MAP3K7, GNB4, PRTG, AHR,
AI872374, WDR89, PHYH, CDCA3, HNRNPL, C1GALT1C1, SGK3, RNF130, RCOR3, BE735175, TIPRL, CDC7, HMGB2, LEPROT, KLHDC3, DESI2, ASAP3, BE972639, TM2D1, BE968576, TMSB4XP8, ZCCHC9, ZCCHC2, ULBP2, SHTN1,
TLK1, CTXN1, CLIP1, AIG1, ACOX2, DDX60, BF061543, NAA38, FDFT1, COL27A1, SYS1, MIR17HG, SLC27A2, CDKN2C, ZNF561, MRPL39, GBA2, SNX6, UAP1, SLAIN2, SKAP2, H1-0, BANK1, TFAP2A, RAB22A,
CDK5, AI828075, CCDC190, PMP22, ZNF76, KIF1B, GJA1, CSRNP1, ACOT8, NR3C2, DERA, SLC26A11, EXOC6B, CBX4, FAM133A, ANKRD9, ANO6, KIAA1671, ZNF532, NUDT22, ELK1, RSRP1, KANSL1L, AK5, SUGT1P1,
LRRC37A2, TBL1XR1, LGMN, AK026682, STX3, ECHDC2, LEF1, SOAT1, MBNL1, TMEM9B, SEPTIN2, LOC642846, MDK, MGAM, P4HTM, LYPD1, EOLA2, AP3M2, ZNF600, DCAF7, ZNF823, MBOAT1, STS, C1orf52, PHTF2,
ANAPC1, PIK3C2A, STAT4, AI277300, CASP2, ABLIM1, RAB1B, ARL15, SNX7, RHOA, TFDP1, PRMT2, IGF2BP2, TNFSF10, DEPDC7, TMEM65, RHBDF1, PAPPA, AA227879, MSH2, TRAM1, ANXA2, 237334_AT, IMMT, GNS,
ZMIZ1, MIMS2, PRXL2A, LINC00294, REL, MIMS1, FRMD4A, DERL1, PGM2, SEMA3C, TRIM61, QDPR, RNF19B, NPPB, BPTF, ADAMTS16, ADGRG6, TMEM248, SLC2A6, SIDT2, 236201_AT, SAAL1, RMDN3, PRMT5, TRAPPC4,
PRKCA, VSIG10L, NAMPT, CEP68, PKIG, HFE, NEIL3, CSGALNACT2, AU147174, NABP1, DENND11, 239336_AT, SWSAP1, SNF8, SLC35A3, PDE5A, TMC6, TSPAN6, C8orf44, GADD45B, MZT2B, KCTD7, FOXM1, CWC22, RWDD4,
CYREN, ZNF626, AMIGO2, IFT22, BCL2L13, SAA2, NFYC, NLRC5, U79293, FBXW5, PGRMC2, MIS18A, SLC37A3, SEC31A, MMADHC, MALAT1, VPS25, FURIN, C1orf53, AU146417, UNC13B, ITPRIP, FOXA2, 1565913_AT, DEF8,
USP31, TAS2R1, USF2, SRSF4, CEP41, AU157881, TNFRSF11B, PPP6C, ARFGEF3, MACO1, PNP, EPPK1, TRIM43B, AKR1B1, SHC3, BASP1, MAPK6, AL833114, APBB2, CRLF3, TNS3, FITM2, PREP, KRCC1, PSMD5,
KLHL29, EMD, ISG15, TCEA3, GXYLT2, BRD4, GSS, GAD1, ILRUN, GINS4, SLC66A1LP, WIZ, SMAD1, DPM3, CAPRIN1, TXLNA, KIFBP, LOC375295, TMT1A, RDH13, KAZN, LARP1, ADAMTS12, TMEM237, AI032090,
TNFAIP1, GDE1, AA890373, CENPF, CREB3L1, DENND1A, LBH, CAMTA1, EHD1, RSAD1, ZDHHC16, ZNRF1, CCNG2, SDC1, CLDN4, VPS35L, NCOA7, CLCF1, CASC3, BZW1, KPNB1, HERC5, LRP12, HNRNPUL1, JADE2,
BG499974, PNPLA3, LIX1L, SPANXA2, RFX5, TTLL7, JPT1, LAPTM5, CRYBG2, CPEB4, MORN4, TENM3, CTH, SMPDL3B, ENTPD3, SLC7A1, PHACTR4, AU120130, IRX5, LOC729680, SELENOW, ABL1, WASF2, TRPT1, PPP1R15B,
FAM171A1, SCARB2, NFYB, PLCXD2, CHORDC1, ABCA1, ISCA1, SIAE, LOC399753, UBE2H, W57613, COX6C, ETV4, PGK1, ACTR10, MCM4, AP3S1, MID1IP1, BACC1, DERL2, USP53, 222288_AT, FKBP5, MYH15, CARD8,
TNFRSF10A, 244433_AT, SPIN1, FBL, SNN, TIMP1, JOSD2, IRF1, PCNX4, PCMTD1, ANP32B, MBNL3, C4BPB, PNRC1, EEF1A2, NHLRC2, MRPS15, ARGLU1, MAOA, CERK, BIVM, GGA2, UNC50, TEX10, CNIH4,
CEP85, HPCAL1, LRRC34, MTR, MON1A, DEAF1, TBC1D5, VAMP1, PON3, VTA1, BF447286, PPIC, LMO7, TSEN15, WASF1, KLHDC10, CFAP298, AW204095, KLC3, RRS1, PSG7, TGFBR2, POLD3, DFFA, EPN3,
MAST4, IRS1, DIS3, CWC25, STK17A, TIMP4, ZCCHC17, B4GALT6, LOC346887, ZFP36, ERRFI1, USP7, ATP6V1A, SYTL4, BF197694, SLC20A1, SVBP, WDR54, ZNF395, VCAN, LPCAT2, XAF1, SH3TC2, WDR35, U2SURP,
ZNF518B, W87688, CC2D1A, DUSP5, GTF2H2C_2, NDUFA1, WAC, IVD, HMG20B, GPX3, ZNF678, STAT1, CD47, FMNL3, POLR3H, RABGAP1, N30169, GPBP1L1, TOX2, OSTM1, CRYZL1, DIDO1, SORD, N90870, MBTPS2,
232790_AT, TAX1BP1, BLTP3B, BZW2, AI001880, TMEM33, TNFRSF21, SNORD50B, PDLIM5, AUNIP, ELF4, PPP3CB, MECR, CTAGE9, DNAJB4, UBLCP1, GATA6, PPP1R13B, ALAS1, PCLO, DCP1B, PRRC2A, GPATCH4, NIBAN1, PRICKLE1,
PSMB7, EVI2B, TRIM6, PGCKA1, PLCL2, EMP3, DNAAF9, STEEP1, HSD17B11, ARSJ, SCAND1, GLIPR1, METTL2A, FAM53C, BF125564, SAP18, CST7, MMP19, RNF32-DT, LAT2, RFTN1, NEBL, TBC1D4, MGAT5, PCGF2,
PHF10, ZNF419, ANKRD50, ALAD, GART, BE815259, COL6A1, LINC00261, MCRS1, CNIH1, SFXN1, AL566294, ACTR3C, NFIB, SLC67A1, UBR1, OSBPL10, GPATCH11, NDRG1, CYP4V2, CLDN11, GNAI2, AI292073, FKRP, SMAD5,
LOC100507620, CTAGE8, MARK1, CLDN3, AFAP1, INPP5E, DOP1B, FRMD4B, ERAP2, MEIS3P1, BC038557, MYO1B, LOXL4, KCMF1, R62588, NUP62CL, IFIT3, NDC1, ANXA8L1, LIMA1, CCNA1, GSDMD, SEL1L, BE348656, STK10,
MORN2, AI076788, AP4B1, IFITM1, MRPL47, ZNF641, FBXO16, SYNCRIP, TPT1, RPL7L1, FOXF2, ZBED8, GNAQ, RAB11FIP1, YIPF6, MAD1L1, AK022838, KRT81, FAM20B, CTSB, PPARG, ANK3, ALDH3A2, BF591355, MRPL1,
HAUS6, TM2D3, HMGB1, AK4, CCNG1, SIM2, SLCO2A1, SERAC1, LAMTOR2, ALOX5, ATP11C, MT1E, POLI, TFAM, P4HA1, DSP, FST, SLC7A2, IL31RA, ZNF770, KIF11, MYADM, HIPK2, TTC13, ZNF655,
IL11, URI1, CHST11, SLC35G2, MBTPS1, KIAA1143, RFESD, ASNS, CDC50A, CACYBP, TPRKB, GPRASP2, COPB1, F2RL1, CCDC47, PIP4P1, IFT56, FANCD2, PHF1, TMEM50B, ARHGDIA, TSPAN1, EMP2, DCAF6, GRPEL1
